# SLC25A10

Organism: Homo sapiens
Source: Harmonizome dataset LINCS L1000 CMAP CRISPR Knockout Consensus Signatures
Set type: gene perturbation
Association: gene-gene associations by differential expression of gene A following perturbation of gene B
Measurement: gene expression by L1000 assay

solute carrier family 25 (mitochondrial carrier; dicarboxylate transporter), member 10. This gene encodes a member of a family of proteins that translocate small metabolites across the mitochondrial membrane. The encoded protein exchanges dicarboxylates, such as malate and succinate, for phosphate, sulfate, and other small molecules, thereby providing substrates for metabolic processes including the Krebs cycle and fatty acid synthesis. Alternatively spliced transcript variants encoding multiple isoforms have been observed for this gene. [provided by RefSeq, Aug 2012] (NCBI Entrez Gene Database, 1468)

Increased expression (250):
RPS4Y1, KDM5D, SERPINF1, EIF1AY, SCD, PXMP2, GNG10, CCP110, FABP7, GNAS, CPVL, GTPBP8, LSM5, PNMA2, C1orf54, NMU, SLC5A6, OLFM4, PLN, PACSIN3, SLC24A3, AIF1, SUB1, SPARC, RTN2,
PSRC1, TMEM158, SUMO3, CXCL12, PTPRD, ENO2, HMGB3, FASN, F3, SELENOW, NANOG, PDLIM3, APOC2, OLFM1, HSDL2, GAS1, QDPR, RNASE1, RARRES2, MS4A6A, LYZ, PLTP, FCGBP, DDX3Y, PRUNE2,
PADI2, CLEC7A, SIVA1, PCP4, NDN, CHKB, CDCA4, MANSC1, DES, AMD1, SAMSN1, ITM2A, RPIA, PTGER4, NPM3, DUT, CD302, CD300A, KCNS3, NQO2, RGS10, INSM1, OPHN1, RAD23B, AGT,
LGALS1, LPAR1, KCNJ2, NIBAN1, CD3D, ELOVL6, MEIS2, CX3CR1, PRKCQ, ARHGDIB, COPS7A, BIRC5, BCL11B, SKP2, DMBT1, EPAS1, CDH3, A2M, UQCR11, IGF1, LEFTY1, TMEM38B, CNTN1, LPAR6, PLA2G2A,
LGALS13, CAMP, RPL35, TYRP1, CCNA2, NDUFB1, ITGAE, MB, QKI, KCND3, CTNNAL1, FZD1, ACKR3, SUCLG2, ABHD6, C1R, TRAPPC3, RBPMS, INSIG1, TGFB1I1, TYROBP, PLLP, AKR7A2, ALDH3A1, PHYH,
CAPN3, GNAQ, POLE3, OTULINL, NRN1, LBR, GAL3ST4, CKS2, CHN2, PTP4A2, DPYSL2, NDUFA6, FAM162A, PLOD2, DPYD, HOXA5, TMEM176A, DEFA5, SLC25A11, CIB1, NDFIP1, MOXD1, COQ2, TRMT5, COX7B,
CACNA2D2, SORD, DCXR, ZNF589, GNA14, LGMN, MYL9, CAMK2N1, MAN1C1, CCNG1, POGLUT2, PCSK1, CES1, COX7A2, SRPX, SFTPB, NR2F1, AK4, P2RY13, RNF130, EPHB2, LDB3, HACD1, THYN1, FADS1,
COXFA4, DIXDC1, STOM, FYB1, ASCL1, SCD5, SPINK4, FKTN, LRIG1, IDH2, PDCL, KLRB1, FBLN5, PPP1R2, COX5A, LST1, CHST1, DCHS1, CPE, MARCKSL1, PRC1, ENDOG, DEFA4, RPL36, DNASE1L3,
SPARCL1, RFK, ARHGAP6, SLC6A8, NIPSNAP2, TCN1, ZBTB18, RPS6KA2, MAD2L1, ANGPTL2, C1QB, EPHX1, RANBP1, LIMCH1, GINS1, FOXM1, EPHA4, THOC7, HSD17B6, ADORA3, SDC1, CLCA1, NINJ2, CD3E, NUSAP1,
BNIP3L, EEF1A2, POLR2E, NSL1, GPA33, USP9Y, IFRD2, HINT1, OGFOD3, RMI1, MFAP4, SLA, SHB, MEX3D, ATRAID, RPS14P3, TM2D3, SLC2A4RG, PRDX2, GNG11, RPL26, SPON2, NDUFB6, VWA1, ANXA6

Decreased expression (249):
XIC, KRT14, EGR1, BTG1, CA2, SCGB2A2, SMC1A, KRT17, DSP, SCGB1D2, KRT18, GADD45A, H2BC12, SIRT3, CCN2, SERTAD2, DDIT3, RCAN1, DNAJA3, KRT7, AKAP9, RBM47, MYOF, EIF2S3, NEAT1,
CRABP2, ATF3, KDM6A, ASNS, KRT23, LRP4, IFIH1, EZR, CDKN1A, BAMBI, MEF2C, STC2, DDX3X, TIPARP, FOSB, GRB14, TM4SF1, BRD4, OPN3, SOX9, SCGB2A1, CLU, SLC38A1, PPP1R15A, ISG15,
SERPINB2, PFKP, GAB2, EGR3, ATP6V1C1, MAP1LC3B, IFI6, MICAL2, ARHGEF2, COCH, SEMA3C, EREG, MX1, LHFPL2, H2BC5, MET, GLRX, UBE2L6, KCNN4, SHC1, KLK5, COL11A1, SPINT2, H2AC6, CST1,
H1-2, H2BC21, GRN, FADS3, CYP4B1, KRT19, MELK, KRT8, E2F2, ARNT2, SPAG9, TOM1L1, SLC3A2, KLF6, CD9, STK26, TPD52L1, MMP9, INHBA, GDF15, GBA1LP, RIT1, DUSP2, UBE2H, DNAJB2,
GPI, CITED2, PMAIP1, HSPA1A, KRT16, SP100, CREB3L2, CPT1A, KRT81, NBPF10, KDM5A, PRSS3, MCM2, DST, BST2, DDX10, TNFRSF12A, IFRD1, KLF5, IFIT3, FOXC1, AUTS2, UBE2Q1, USP6NL, VAMP8,
MAT2A, PPFIBP2, RAPGEF2, CCNG2, NDRG1, HSPH1, SULT1C2, IFI27, STK10, HMOX1, PLAAT3, AHNAK, LAMC2, SCPEP1, TAP1, HMGCS2, TES, CTSA, SRC, OGT, NR4A2, TPP1, CA12, S100A2, MCOLN1,
DMTF1, INAVA, H2BC9, SYNE3, SQSTM1, LAMB3, DUSP5, CD55, ANKRD11, NIT1, SPINK1, SLPI, NCOA3, FBXW7, DOCK9, DNMBP, HBEGF, TIMP1, ADIRF, TSC22D1, BPGM, VGLL4, LRRC1, IRF9, PRKD2,
GSAP, SLC1A1, IGF2R, AKAP12, SETD5, HERPUD1, SAMD9, CYP27B1, GLA, KLK10, ELANE, SNX13, TWIST1, CYP1B1, TRIB3, NT5E, LRRFIP1, SMAD3, IER2, IRF7, NAV3, TCF4, KDM5C, BAZ2A, INPP1,
UFM1, ITSN2, GABRP, PKP2, UCHL1, MYO6, BRD2, FAM3C, NFATC3, OXSR1, VEGFC, S100A10, ATP6V0D1, APLP2, SYT1, CD44, CAST, AZU1, KIAA0040, CTBP2, ARG2, CTNNA1, JUNB, SIK3, AZGP1,
AMIGO2, ZMIZ1, ACOT7, SDC4, SEC14L1, DHRS2, CHAC1, RAPGEF4, OFD1, CNOT4, FOXO1, HSPB1, ATP6AP1, SMS, MIR22HG, HAPLN1, ADM, ZRSR2, DNAJC2, ADAR, JUP, IFIT1, LAMP1, ATF4

Link: https://ncbi.nlm.nih.gov/gene/1468
